Set: digoxin-2423
Species: Homo sapiens
Database: Harmonizome dataset CMAP Signatures of Differentially Expressed Genes for Small Molecules
Set type: small molecule perturbation
Association: gene-small molecule associations by differential expression of gene following small molecule perturbation
Measurement: gene expression by microarray

Increased expression (98):
- NFKBIE (NFKB inhibitor epsilon)
- H4C3 (H4 clustered histone 3)
- NR4A1 (nuclear receptor subfamily 4 group A member 1)
- SGK1 (serum/glucocorticoid regulated kinase 1)
- NPC1 (NPC intracellular cholesterol transporter 1)
- G0S2 (G0/G1 switch 2)
- KLHL24 (kelch like family member 24)
- FCAR (Fc alpha receptor)
- KCNA5 (potassium voltage-gated channel subfamily A member 5)
- PDE4D (phosphodiesterase 4D)
- PDE4B (phosphodiesterase 4B)
- PPP1R15A (protein phosphatase 1 regulatory subunit 15A)
- SMC4 (structural maintenance of chromosomes 4)
- CCL20 (C-C motif chemokine ligand 20)
- REL (REL proto-oncogene, NF-kB subunit)
- IL1B (interleukin 1 beta)
- SNCA (synuclein alpha)
- EIF1 (eukaryotic translation initiation factor 1)
- PPM1E (protein phosphatase, Mg2+/Mn2+ dependent 1E)
- ARK2N (arkadia (RNF111) N-terminal like PKA signaling regulator 2N)
- TOB2 (transducer of ERBB2, 2)
- NFKB2 (nuclear factor kappa B subunit 2)
- LSM4 (LSM4 homolog, U6 small nuclear RNA and mRNA degradation associated)
- SMURF1 (SMAD specific E3 ubiquitin protein ligase 1)
- EED (embryonic ectoderm development)
- ZC3H12A (zinc finger CCCH-type containing 12A)
- GADD45B (growth arrest and DNA damage inducible beta)
- PTX3 (pentraxin 3)
- VCPIP1 (valosin containing protein interacting protein 1)
- H1-3 (H1.3 linker histone, cluster member)
- IL24 (interleukin 24)
- CREM (cAMP responsive element modulator)
- EGR2 (early growth response 2)
- ZFAND6 (zinc finger AN1-type containing 6)
- GEM (GTP binding protein overexpressed in skeletal muscle)
- PLP1 (proteolipid protein 1)
- RSRC2 (arginine and serine rich coiled-coil 2)
- SLC6A7 (solute carrier family 6 member 7)
- MTF1 (metal regulatory transcription factor 1)
- ATF7IP (activating transcription factor 7 interacting protein)
- NR4A3 (nuclear receptor subfamily 4 group A member 3)
- PMAIP1 (phorbol-12-myristate-13-acetate-induced protein 1)
- TNFAIP3 (TNF alpha induced protein 3)
- EGR3 (early growth response 3)
- THBS1 (thrombospondin 1)
- MAP3K8 (mitogen-activated protein kinase kinase kinase 8)
- SAT1 (spermidine/spermine N1-acetyltransferase 1)
- UBXN1 (UBX domain protein 1)
- MORN1 (MORN repeat containing 1)
- BTG2 (BTG anti-proliferation factor 2)
- KHDRBS3 (KH RNA binding domain containing, signal transduction associated 3)
- HCAR3 (hydroxycarboxylic acid receptor 3)
- IL1A (interleukin 1 alpha)
- TRIM38 (tripartite motif containing 38)
- OLFM1 (olfactomedin 1)
- TNFAIP6 (TNF alpha induced protein 6)
- RND1 (Rho family GTPase 1)
- TXNIP (thioredoxin interacting protein)
- TRIB1 (tribbles pseudokinase 1)
- ZNF335 (zinc finger protein 335)
- BTBD18 (BTB domain containing 18)
- ATF3 (activating transcription factor 3)
- RGS2 (regulator of G protein signaling 2)
- PTGS2 (prostaglandin-endoperoxide synthase 2)
- FOSB (FosB proto-oncogene, AP-1 transcription factor subunit)
- EPHA4 (EPH receptor A4)
- NFKBIA (NFKB inhibitor alpha)
- ZBTB40 (zinc finger and BTB domain containing 40)
- ADRB3 (adrenoceptor beta 3)
- NR4A2 (nuclear receptor subfamily 4 group A member 2)
- ARID5B (AT-rich interaction domain 5B)
- HBEGF (heparin binding EGF like growth factor)
- FOS (Fos proto-oncogene, AP-1 transcription factor subunit)
- IGHM (immunoglobulin heavy constant mu)
- RUNX1 (RUNX family transcription factor 1)
- TIPARP (TCDD inducible poly(ADP-ribose) polymerase)
- LDLR (low density lipoprotein receptor)
- TUBB2A (tubulin beta 2A class IIa)
- BUB1 (BUB1 mitotic checkpoint serine/threonine kinase)
- BIRC3 (baculoviral IAP repeat containing 3)
- IER3 (immediate early response 3)
- CXCL2 (C-X-C motif chemokine ligand 2)
- CRK (CRK proto-oncogene, adaptor protein)
- CLEC4A (C-type lectin domain family 4 member A)
- CD83 (CD83 molecule)
- EGR1 (early growth response 1)
- MAFF (MAF bZIP transcription factor F)
- SOS1 (SOS Ras/Rac guanine nucleotide exchange factor 1)
- SGCD (sarcoglycan delta)
- AREG (amphiregulin)
- CCL4 (C-C motif chemokine ligand 4)
- RELB (RELB proto-oncogene, NF-kB subunit)
- CDKL1 (cyclin dependent kinase like 1)
- TM2D1 (TM2 domain containing 1)
- TSPAN13 (tetraspanin 13)
- BCL3 (BCL3 transcription coactivator)
- CXCL3 (C-X-C motif chemokine ligand 3)
- OLR1 (oxidized low density lipoprotein receptor 1)

Decreased expression (99):
- ADAT1 (adenosine deaminase tRNA specific 1)
- ADM (adrenomedullin)
- ASB13 (ankyrin repeat and SOCS box containing 13)
- ASPSCR1 (ASPSCR1 tether for SLC2A4, UBX domain containing)
- BATF (basic leucine zipper ATF-like transcription factor)
- BBS10 (Bardet-Biedl syndrome 10)
- CALHM2 (calcium homeostasis modulator family member 2)
- CBR1 (carbonyl reductase 1)
- CBY1 (chibby 1, beta catenin antagonist)
- CCNE2 (cyclin E2)
- CDKN2C (cyclin dependent kinase inhibitor 2C)
- CHAC1 (ChaC glutathione specific gamma-glutamylcyclotransferase 1)
- COA7 (cytochrome c oxidase assembly factor 7)
- CX3CR1 (C-X3-C motif chemokine receptor 1)
- CXCR2 (C-X-C motif chemokine receptor 2)
- DCLRE1A (DNA cross-link repair 1A)
- DENND2D (DENN domain containing 2D)
- DHRS7B (dehydrogenase/reductase 7B)
- DUSP6 (dual specificity phosphatase 6)
- EEF2KMT (eukaryotic elongation factor 2 lysine methyltransferase)
- EFL1 (elongation factor like GTPase 1)
- ETAA1 (ETAA1 activator of ATR kinase)
- FAAP100 (FA core complex associated protein 100)
- FADD (Fas associated via death domain)
- FBXL15 (F-box and leucine rich repeat protein 15)
- FPGT (fucose-1-phosphate guanylyltransferase)
- GEMIN4 (gem nuclear organelle associated protein 4)
- GEMIN6 (gem nuclear organelle associated protein 6)
- GPR63 (G protein-coupled receptor 63)
- IFT81 (intraflagellar transport 81)
- JRKL (JRK like)
- KBTBD11 (kelch repeat and BTB domain containing 11)
- KLF11 (KLF transcription factor 11)
- KMT5A (lysine methyltransferase 5A)
- LINC00339 (long independently transcribed non-coding RNA 339)
- LRRC8D (leucine rich repeat containing 8 VRAC subunit D)
- MAT2A (methionine adenosyltransferase 2A)
- MCRS1 (microspherule protein 1)
- METTL8 (methyltransferase 8, tRNA N3-cytidine)
- MGAT1 (alpha-1,3-mannosyl-glycoprotein 2-beta-N-acetylglucosaminyltransferase)
- MINPP1 (multiple inositol-polyphosphate phosphatase 1)
- MKKS (MKKS centrosomal shuttling protein)
- MOCS2 (molybdenum cofactor synthesis 2)
- MRPL17 (mitochondrial ribosomal protein L17)
- MRPL58 (mitochondrial ribosomal protein L58)
- MSRB1 (methionine sulfoxide reductase B1)
- MXD3 (MAX dimerization protein 3)
- MYC (MYC proto-oncogene, bHLH transcription factor)
- NAA80 (N-alpha-acetyltransferase 80, NatH catalytic subunit)
- NAGK (N-acetylglucosamine kinase)
- NFE2 (nuclear factor, erythroid 2)
- NPIPB3 (nuclear pore complex interacting protein family member B3)
- NTSR1 (neurotensin receptor 1)
- NUDT6 (nudix hydrolase 6)
- ORAI3 (ORAI calcium release-activated calcium modulator 3)
- OXSM (3-oxoacyl-ACP synthase, mitochondrial)
- PAGR1 (PAXIP1 associated glutamate rich protein 1)
- PALB2 (partner and localizer of BRCA2)
- PEX12 (peroxisomal biogenesis factor 12)
- PIAS3 (protein inhibitor of activated STAT 3)
- PLEKHO1 (pleckstrin homology domain containing O1)
- PNMA1 (PNMA family member 1)
- POGK (pogo transposable element derived with KRAB domain)
- POLR1HASP (POLR1H antisense, pseudogene)
- PRDM13 (PR/SET domain 13)
- PRIM1 (DNA primase subunit 1)
- PRR3 (proline rich 3)
- PSMG1 (proteasome assembly chaperone 1)
- RDH14 (retinol dehydrogenase 14)
- RHBDF2 (rhomboid 5 homolog 2)
- RHOBTB1 (Rho related BTB domain containing 1)
- RMND1 (required for meiotic nuclear division 1 homolog)
- RPP40 (ribonuclease P/MRP subunit p40)
- RPUSD2 (RNA pseudouridine synthase domain containing 2)
- RRS1 (regulator of ribosome synthesis 1)
- SAMD9 (sterile alpha motif domain containing 9)
- SLC35A5 (solute carrier family 35 member A5)
- SLITRK5 (SLIT and NTRK like family member 5)
- ST3GAL5 (ST3 beta-galactoside alpha-2,3-sialyltransferase 5)
- STK16 (serine/threonine kinase 16)
- TAF4B (TATA-box binding protein associated factor 4b)
- TM2D3 (TM2 domain containing 3)
- TMEM177 (transmembrane protein 177)
- TMEM243 (transmembrane protein 243)
- TNNT1 (troponin T1, slow skeletal type)
- UBL4A (ubiquitin like 4A)
- WDR3 (WD repeat domain 3)
- WDR5B (WD repeat domain 5B)
- XPA (XPA, DNA damage recognition and repair factor)
- ZNF23 (zinc finger protein 23)
- ZNF250 (zinc finger protein 250)
- ZNF302 (zinc finger protein 302)
- ZNF32 (zinc finger protein 32)
- ZNF33B (zinc finger protein 33B)
- ZNF354A (zinc finger protein 354A)
- ZNF536 (zinc finger protein 536)
- ZNF623 (zinc finger protein 623)
- ZNF7 (zinc finger protein 7)
- ZW10 (zw10 kinetochore protein)
